GSE193258,GSE193259 2 V 12 OSIMERTINIB HUMAN
Homo sapiens, Enrichr library RummaGEO DrugPerturbations 2025

Study: GSE193258, GSE193259
Set type: genes differentially expressed after treatment with a drug or compound
Resource: https://rummageo.com/

Up-regulated or higher (877):
KLHDC7B, MOV10L1, TSPAN2, CPA6, BICDL1, CNKSR2, HTATIP2, RBPMS, IGFBP3, GATA6, ZFPM2, KDM4D, KRT33B, GFRA1, ASB1, APOBEC3G, LIMS2, DGAT2, TMSB15C, VPS37A, IL15, KCTD17, SMAD9, CSTB, TOR1AIP1,
CRTAC1, TCP11L1, UGT1A6, ZFAND5, CNGA1, SNX19, PNPLA2, CUL5, RFLNB, COL16A1, COL6A2, CEMIP, MFHAS1, CANX, LGI3, WDR26, USP48, ATP11C, NOMO2, SLC22A3, KCTD16, ID3, AKT3, ANO6, EXT1,
MAP3K14, ZNF592, CYBRD1, UBE2V2, WNT10A, TMEM184C, CST2, SEMA7A, TRIM69, COPA, IFT54, TMEM47, GBP4, SARAF, C1QTNF1, FNTA, SEPTIN2, SOX9, BPNT2, NPBWR1, COL6A1, RASGRP1, SYNPO, FAT1, TMEM25,
OBSCN, VIRMA, RDH10, HSPA4L, SKOR1, ANXA6, NPY4R2, TPST1, PRRC2C, MAP9, PDGFB, COPB1, FKTN, AMPD3, ADAM22, LRRC66, FAM171B, LOX, ROBO4, TRAM2, PMEPA1, PLAAT3, BACH2, KHDRBS2, SERPINE2,
CAPN14, SELENOM, SLC4A3, CDK14, LRRN2, SDHD, SEC24A, MTSS1, TGM2, LAMB1, F8, AKIP1, BACE2, ART4, BPGM, FGD4, TANK, CACNG6, NCOA7, SH3GLB1, EPDR1, CLIC3, SNX21, PLXDC2, UEVLD,
STING1, FKBP14, MFAP3L, ORAI2, SOCS2, HOXC13, RCN1, PLCXD3, EMC7, CPZ, DNAJC25, LGALS1, MTDH, FNDC3B, PLA2G2A, SPOCK1, LAMTOR3, GALNT15, CDH2, KCNJ4, STT3A, DEGS1, PTGR1, RIMKLB, WRN,
SCARB2, NIPA1, CRTC3, MATN2, DCAF6, TAS2R13, MEF2C, SEMA5A, SMYD2, GPR137C, THBS1, SLC39A14, GBP6, BET1L, STXBP6, MCC, CEP112, LARP6, DAB2, FOXF2, RNF149, IFIT2, NKX6-1, GTF2H1, GPX3,
GOSR2, DRAM2, TLCD5, GADD45A, SSPN, ERO1B, MSANTD3-TMEFF1, MAOA, ANTXR1, LAYN, LCE2A, SMG5, USP8, ERGIC2, ATG13, MTPN, MPZL1, AMPD2, NOG, ARNT2, CACNA2D1, SORCS2, ATP2B4, USO1, NEK7,
PANX1, PYCARD, GLS2, CHSY1, HEPHL1, GAS1, CBL, PCDH7, MTG2, ANKRD1, ABCA5, OVCH2, C10orf67, SLC10A4, C3orf80, SERINC3, SPMIP4, LZTS1, DRAM1, CCDC92, MAEA, CTSL, RHOBTB3, TENM3, GPR161,
ITGB6, CGB8, APBB2, JPH1, PNPLA6, AOPEP, DDX60L, VWDE, SRPRA, SCLT1, KLHL3, C11orf58, WDFY1, RASGRF2, ADAM10, CDIN1, ADAMTS15, DISP2, GSDME, PAFAH1B2, HSPB8, GPRC5B, ROBO2, IL34, SEC11A,
GSTM4, TMED7, NFIX, FBLIM1, UGT1A1, PCSK7, CALU, SHROOM3, UPK3B, LMAN2L, PLPP5, MAN1A1, TRPC1, ROBO1, PRKD2, ST6GALNAC4, DNAAF19, FBN2, WDR54, NEURL3, TLR2, GDI1, SUPT6H, PIEZO2, STX16,
ADAM12, UXS1, BDH2, ST3GAL2, RTL8B, DUOX1, NAAA, LANCL3, LRRC8C, NRCAM, TRPC4AP, WDR41, SRSF8, B2M, GLI2, MORF4L1, NAV2, GABARAPL1, C12orf57, MCOLN3, MDGA1, ARFGEF2, RBM7, DUOX2, REPS2,
CYP2C8, CD302, NRBP2, PRELID3B, SERPINE1, PDE1C, PLSCR3, CD22, WDFY3, EXT2, DNAJB2, DDHD2, SLC9A7, NPHP1, CD59, JAG1, ZFYVE28, TMEM80, PDPN, HS2ST1, STOX2, NID1, ANXA4, KIF7, CNN2,
RASD2, CHAD, GNPTAB, CASK, STOML1, CLASP1, DPYSL5, XKR4, PFKFB2, SPART, PPFIBP1, TRABD2B, SIM2, PHTF2, MYOM1, SAMD9L, PTPRK, SRGAP2B, ITPRID2, CYB5R1, ADAM19, LIPG, ICA1L, VAMP1, HYOU1,
CYP11A1, CASP1, P3H1, VSTM5, POMT1, SYNGAP1, TRIO, GLRA2, ABCA8, MYOM2, DZIP1L, CD40, P2RY6, CALHM5, DIAPH2, MAP3K1, EGFR, EVC2, KLK10, ZNF827, GATA3, MTERF3, DEFB1, IFNGR1, MICU3,
PDPR, RELL1, CALD1, ANXA8L1, NKX3-1, PNMA2, CEP164, PM20D1, TIMP2, PIEZO1, RASSF8, VWA5B2, OLR1, ANGPTL2, ZNF334, DMD, NFRKB, NUDT6, CLIC2, TNXB, DAPK1, RNF175, MYBPHL, TTLL7, MANBA,
SEMA3C, DRD1, SLC22A15, SLC9B2, TMEM128, BLMH, PRMT6, APOL1, TOLLIP, ACTN1, NUAK1, SMAD3, BRD3OS, TUBG2, NPY1R, CYP4F3, CSTPP1, USP40, DHDDS, HUWE1, GSTM3, PLD5, SNX7, LIMA1, PRAF2,
UBE2L6, UBE2D3, NXPH3, TPRG1L, CYP26A1, PTPRJ, SCARA3, SHC3, DYNLT3, GCNT4, SIAE, TOX, IDNK, TRPV6, GPR17, ARL10, PLA2G15, ARLN, FLT1, CFAP251, PTHLH, SNAI2, PAQR7, CCDC85A, MAP3K20,
GFOD1, SLC25A37, GUCA2A, UGDH, ALDH1A3, APMAP, NFAM1, SACS, PDHX, CLCN5, NDFIP2, DNAJC10, TMEM52B, PXMP2, ERAP1, NIPAL2, UBE2H, SERPING1, WNT5A, SPTY2D1, MAPRE2, SLC1A2, RIPOR1, APH1B, IL1A,
THBD, HYDIN, ADM, DCLK1, BMP1, SH3BGRL, ATP6V0A4, KIRREL3, ADGRB2, SMARCA5, RB1CC1, POLGARF, ANKRD34B, NDRG3, CYP26B1, ERGIC3, ZBP1, SIRPA, RGS5, MBNL2, ATOH8, KIAA1549L, LRRC4C, PTPRM, STK33,
SLC25A46, ID2, FAR1, GPRIN3, OAZ2, DTD1, MYO5A, RTL5, YTHDF3, SLC16A4, PALLD, NTN4, KLRG2, CNTNAP1, ITGA4, LYPD6B, TBX2, CNTLN, CPNE9, JPH2, THSD7B, PTPN14, ENC1, FBXO17, SWI5,
BOD1, BHLHE41, ACHE, GPR27, CCDC146, ERP27, NPRL3, OSBPL6, CDR2L, PDE5A, CTR9, ASPHD1, CCDC54, DSE, VPS26B, PDK2, LRRTM3, PIP4P2, MAP3K2, CLSTN1, GRHL2, KRT71, PPP3CA, TRPV5, ISL1,
SLC7A4, GSTM2, NEK11, IL1B, REXO2, LAMC1, ZNF469, LCN2, FRZB, OPN3, NAV1, LNX1, MYO1B, AFAP1L2, CILP2, CAPRIN1, CFAP68, COL12A1, MAGI2, SCG2, KIAA1671, HAPSTR1, SCN1B, FBXL7, ATL1,
GPR68, STK10, MUC3B, PLEKHO2, PKP2, PTDSS1, NFE2L2, FAM220A, SYT13, ERAP2, ATP2B1, TPM1, TFAP2A, INHA, CCR2, NOA1, ARHGAP31, ALPK1, TRAK2, DUOXA2, EIF2S2, NWD2, CMKLR2, CACNG2, VTN,
PGRMC2, TNIK, GNPTG, SLC24A1, ACSS3, HNF1A, AKR1B10, UGGT1, POFUT2, OTUD1, EPHA3, TOX4, TSPAN8, DLC1, MPZL2, SOD3, SRGAP2C, RAI2, EDN2, ANXA5, ARHGEF12, MAMDC2, RARRES2, PRSS35, PSMA7,
SAMD9, GRAMD2A, KLRG1, L3MBTL4, CAMK4, FLNB, NINL, GNAT2, SYT14, TARS3, ADAMTS5, WWC2, CTSO, TRPM7, GATA4, ITPR2, STX11, DNM1, STAT3, ATF6, SEC24B, LRP12, SIDT2, TIMMDC1, NAB1,
TENT5A, IFTAP, GASK1B, WWP1, ROBO3, PGBD5, ARCN1, SMARCA1, TCHH, SLC36A4, SKIL, DERL1, RCAN2, TGFB1I1, CNTN5, FBN1, ATP10D, TTC17, SEPTIN8, DLGAP4, CD74, SCARF2, RETREG2, OR8G5, BRF2,
PICALM, INTS10, TNFAIP8, ANTXR2, ALDH1A1, FAR2, PSG8, GPR162, NUCB2, COL4A6, GABRE, INAVA, DMBT1, CTBS, CARD16, FAM193A, SLC26A11, CNTNAP3, CAV1, RHBDL3, SEL1L3, DMXL2, EFEMP2, SPMIP5, BNIP2,
CHST11, SEC31A, CRIM1, ENG, PCSK6, PLOD2, LRRK1, CARD6, NPNT, KLC3, LANCL1, EIF5A2, L1CAM, POPDC1, LIMCH1, FRMD6, YIPF5, OR52B6, FAM114A1, EDIL3, FBXW11, SIK2, SLC25A4, BBS7, PXDC1,
LOXL2, GRINA, ABLIM2, AAK1, PARVB, B3GALNT2, MRC2, CTSA, DOCK5, TUSC3, KLHDC8A, ZBTB47, TTPAL, NKAIN3, CDH11, MSN, POMK, GPR107, ALPP, SAA2-SAA4, DAAM1, NME7, STAU1, ARHGAP5, FAM171A1,
LYNX1, APOL3, TMEM45A, XCR1, NBPF10, BTG1, CYP4F12, RNF141, TCF7L1, TRIM36, ADGRA3, AP3M2, TMEM59L, TRIM5, PIK3C2A, SLC15A2, RPS6KA6, CRACD, PLAAT2, FGF5, PDZK1IP1, OCIAD1, LRP1B, BHLHE22, PCSK5,
IGFBP7, KIAA1191, EPGN, TIPE3, CDK6, MBD5, FBXO44, NLGN4Y, SH3TC2, GPHRA, ZBED2, ITLN1, ANP32E, FBXO41, PML, IL1R1, CARS1, ZDBF2, LRPAP1, SLC1A3, COL4A2, RDX, TIMM10B, RBMS1, FOXO1,
CHSY3, PLEKHG5, BMP2K, ARHGAP42, ADAM23, FSCN1, PNMA8A, TUFT1, FAABTP, HIVEP3, OSBPL7, KIRREL1, NBPF3, SLC26A2, ECI2, HPN, RPS6KC1, LAMA1, PTS, CASP4, MMP9, FBXL18, DAPK3, PKIG, OSGIN2,
HPS5, PCDHGA6, OR2I1, CRMP1, DOK4, SRGAP2, AKR1C3, AP1S3, HDGFL3, FAT3, FST, SLC9A9, DENND5A, CAPRIN2, GBP1, TMEM41B, CEP170, NBPF12, ALPG, PIGG, TUB, MN1, CAV2, GFM2, BAMBI,
VGLL3, MYOCD, PRRG1, IL6ST, PAPSS1, FLRT2, NR2F2, GNAZ, P3H2, S1PR3, SLC13A3, SPTSSB, FBXO2, EGLN3, SFRP1, PLA2G4C, ZC3H11A, COPG1, ARHGEF40, AFAP1, COL4A5, APOLD1, PCDHAC1, NOTCH2, SEMA3D,
VEPH1, UNC119B

Down-regulated or lower (796):
AACS, AADAT, ABCA4, ABCC2, ABHD16A, ACAD8, ACLY, ACO1, ACOT2, ACP3, ACTR2, ACTR5, ACY1, ADAMTS14, ADCK1, ADORA2B, AFDN, AGR2, AIMP2, AKAP1, AKNA, AKR1A1, ALCAM, ALG8, AMMECR1,
ANAPC7, ANKRD13D, ANKRD36C, ANKS1A, AP1M2, AP3M1, AP4S1, APAF1, APEX1, AQP2, AREL1, ARF3, ARF6, ARHGAP12, ARHGAP18, ARHGAP27, ARHGAP40, ARHGEF4, ARIH2, ARMH3, ARMS2, ARPIN-AP3S2, ASCC3, ASCL5, ASF1A,
ASRGL1, ATAD5, ATE1, ATF6B, ATF7, ATP1A4, ATP1B3, ATP5F1A, ATP5MJ, ATP5MK, AVL9, AZGP1, B3GNT3, B3GNT5, BAG6, BAZ1A, BCAN, BCL2L15, BCLAF1, BDH1, BEND3, BIN1, BLACAT1, BMP7, BRD2,
BRI3BP, BRINP1, BRK1, BSPRY, BZW2, C11orf98, C15orf62, C6orf120, C6orf15, C6orf47, C9orf152, CADPS2, CALM3, CAND2, CAPN8, CASP8AP2, CBFB, CCDC6, CCDC88C, CCDC97, CCNC, CCND1, CCP110, CCRL2, CD109,
CD164, CD46, CD5L, CD63, CD9, CDC34, CDC40, CDC42EP5, CDC50B, CDC5L, CEACAM5, CEACAM6, CEBPA, CEBPZ, CELF2, CEP15, CEP76, CHCHD1, CHCHD10, CHD1L, CHD4, CHEK2, CHST6, CHURC1-FNTB, CKMT1A,
CLDN7, CLDND1, CLPTM1L, CNDP2, CNOT8, COA7, COBL, COL21A1, COPG2, COQ6, CORO1B, COX16, COX6B1, COX7A2, CPNE2, CPOX, CPSF2, CPSF6, CREB3L1, CRYBG3, CRYM, CS, CSNK1E, CTBP2, CTCF,
CTDSP2, CTNND1, CTTNBP2, CUL4A, CWF19L1, CXCR1, CXXC1, CYB5A, CYP51A1, CYSLTR1, CZIB, DAAM2, DAND5, DAZAP2, DCAF1, DCAF12, DDX1, DDX24, DEK, DENND6A, DGCR6L, DHCR24, DHTKD1, DHX30, DIP2A,
DLL4, DNA2, DNAH2, DNAJB11, DNAJC21, DNAJC8, DNMT1, DOCK9, DOP1A, DPP3, DROSHA, DSC3, DUSP5, DUSP6, DYNLL2, ECHS1, ECM1, EDNRA, EEF1A1, EEF1B2, EEF1G, EHBP1L1, EIF2B3, EIF2B5, EIF3C,
EIF4B, EIF4EBP2, ELOA, ELOF1, EMC10, EMP2, ENSA, ENTPD3, ENTPD5, ENTPD6, EPB41L4B, EPCAM, EPHB1, EPS8, EPS8L1, ERBB3, ERC2, ERG28, ERRFI1, ESRP2, ETFB, ETV3, ETV4, EXD1, EXOC2,
EXOC5, EXOC6, EZH2, FA2H, FADS2, FAM187A, FANCE, FBL, FBP1, FBXO45, FGD2, FHOD1, FKBP3, FKBP5, FNDC3A, FOXA1, FOXA3, FOXE1, FOXP4, FREM2, FUCA1, FUOM, FUT3, FUT6, GABARAP,
GALNT6, GCH1, GCHFR, GCLC, GCNT2, GDI2, GFM1, GGCT, GHITM, GLB1L2, GLE1, GLI3, GLRX3, GLRX5, GLUL, GMDS, GNPNAT1, GOLGA7B, GOLM1, GON7, GPATCH11, GPD2, GPSM2, GRB7, GRHL1,
GRID1, GSE1, GSTP1, GTF3A, GTF3C6, GTPBP10, H3-3B, H4C15, HADHA, HAUS1, HAUS4, HDAC2, HDHD2, HEBP2, HECTD1, HGFAC, HLTF, HMGA2, HMGB3, HMGCS1, HNRNPF, HNRNPR, HOOK1, HOOK2, HOXB2,
HOXB8, HPRT1, HRNR, HS6ST2, HSBP1, HSD17B8, HSF2, HSP90AA1, HSP90AB1, IDE, IGBP1, IGFL2, IKZF2, IKZF5, IL9R, IMMT, ING5, INHBB, INIP, INPP5F, INSIG1, INTS4, IQGAP1, IRS1, IRX1,
IRX5, ISCA2, ITPKA, KAT8, KCNH8, KCNK2, KCNK5, KCNMA1, KHNYN, KIAA1143, KIAA1958, KIF21B, KIF2A, KIF9, KLC1, KLF5, KLF9, KRT20, KRT6A, KRT78, L2HGDH, LARGE2, LARP4B, LBR, LCT,
LDLRAP1, LENG9, LLGL2, LMO3, LRATD1, LRMDA, LRP11, LRP5, LRRC4, LRRC8B, LRRTM1, LSM2, LTA4H, LTO1, LY6G5C, LYPD3, LYRM2, LYSET, MAGI3, MAL2, MAP3K4, MAP3K9, MAP7, MAPK13, MARCKSL1,
MARK2, MBD1, MBIP, MBOAT1, MCCD1, MCIDAS, MCRIP1, MCRIP2, MDFIC, MDN1, MED6, MED8, MERTK, METTL9, MFNG, MGAM, MGAM2, MIDEAS, MIPOL1, MLKL, MLXIPL, MMAB, MMP1, MMP15, MMS22L,
MMUT, MON1B, MPP3, MPP7, MREG, MRPL35, MRPL48, MRPL52, MRPL57, MSL2, MSMO1, MST1R, MTHFD1, MUC20, MVP, MYB, MYCBP, MYCN, MYEOV, MYO10, MYO1D, MYO5C, N4BP3, NAA25, NACA,
NADSYN1, NAPSA, NCBP1, NCCRP1, NDUFB2, NDUFC2, NDUFS6, NECTIN4, NEK4, NEK6, NEU2, NFATC2, NFATC2IP, NFU1, NFYC, NGDN, NHERF2, NHSL1, NIN, NKX2-1, NOC3L, NOLC1, NOM1, NONO, NOP53,
NOTCH3, NOXA1, NPC2, NQO2, NRIP3, NRM, NSMCE4A, NT5C2, NTHL1, NUDT8, NUMA1, NUP155, NUP210, NUP50, OSBPL10, OSBPL3, OSGEP, PADI1, PADI2, PARD3, PARP2, PATZ1, PAX9, PAXIP1, PBX2,
PCBD1, PCBP1, PCCB, PCF11, PCSK9, PDCD11, PDCD2, PDCD5, PDE4D, PDE8A, PDSS2, PHF10, PHIP, PIKFYVE, PIN4, PITRM1, PKN1, PLA2G4A, PLCB4, PLEKHG4, PLLP, PLPBP, PLPP2, PLS1, PM20D2,
PNPT1, PNRC2, POC1B-GALNT4, POLA2, POLD3, POLE2, POLR1D, POLR1H, POLR2G, POLR3A, POLR3F, PON3, POTEF, PPA1, PPARD, PPIL1, PPIL2, PPP1R9A, PPP2R5A, PPP2R5E, PPP3R1, PPP4R1, PPP4R3A, PPTC7, PPY,
PRDX3, PREX2, PRIM1, PRKCH, PROC, PRODH, PROSER1, PRPF19, PRPF38B, PSMB1, PTBP3, PTEN, PTGR3, PTMA, PTPRH, PTPRZ1, QARS1, RAB10, RAB27A, RAB27B, RAB38, RAB3B, RAB40C, RABL3, RAD51D,
RAD9A, RANBP6, RAPGEF5, RARS2, RASAL1, RASEF, RASSF2, RBBP8, RBM23, RCOR1, REEP6, REPS1, RFFL, RHOT1, RIOK1, RIOX1, RLF, RMI1, RNF138, RNF208, RNF224, RNF39, RNF43, ROCK2, RPF2,
RPH3AL, RPIA, RPL10A, RPL15, RPL18, RPL23A, RPL26, RPL27, RPL36A, RPL7L1, RPS11, RPS12, RPS18, RPS24, RPS26, RPS27A, RPS29, RPS4X, RPS4Y1, RPSA, RREB1, RRP12, RSRC1, RUNX2, S100A13,
S100A14, SACK1E, SAV1, SCAF8, SCD, SDF2L1, SDHAF3, SECISBP2, SELENOI, SEMA3A, SEMA3F, SERBP1, SERPINB1, SF3B3, SFT2D1, SFTA2, SGPP2, SH3PXD2A, SHKBP1, SHLD2, SHTN1, SLAMF8, SLC16A9, SLC22A31, SLC25A13,
SLC25A16, SLC25A45, SLC29A2, SLC34A3, SLC4A11, SLC6A14, SLC6A6, SLC7A8, SLITRK5, SLK, SLPI, SMAD2, SMARCA4, SMARCC2, SMC3, SMC6, SMDT1, SNX14, SNX15, SNX30, SNX9, SOAT1, SOAT2, SOX14, SOX2,
SP8, SPACA7, SPATA13, SPRED2, SPRR1B, SPRR3, SPRY2, SPRYD4, SPSB1, SPTLC2, SREBF2, SRMS, SRP68, SRPK1, SRPX2, STAG2, STARD10, STEAP1, STEAP4, STK26, STMP1, STOM, STRADB, STRIP2, STRN,
STX3, STX8, STYX, SUCLA2, SUPT16H, SUV39H2, SYK, SYNCRIP, SYNGR2, SYNJ1, TADA2A, TAF1B, TAF4, TBC1D30, TBC1D3D, TBCC, TBCD, TBL1Y, TC2N, TCEAL1, TCF20, TCF7L2, TCN1, TDP1, TENT5C,
TEX15, TFAM, TFCP2L1, THAP12, TIAM1, TIMCC, TIRAP, TJP3, TM7SF2, TMEM154, TMEM205, TMEM45B, TMEM92, TMPRSS11E, TMPRSS13, TMX1, TNRC6A, TOM1L1, TOMM70, TOX3, TP53, TPMT, TRIM49, TRIM7, TRIM8,
TRMO, TRMT5, TRPC6, TSPAN1, TSPOAP1, TTC13, TTC5, TTC9, TTLL10, TXNDC17, UBR7, UCHL3, UCP3, UGT8, UQCC2, UQCRC2, USP18, USP3, USP32, USP54, USP6NL, UTP20, VAMP8, VARS2, VDR,
VPS36, VPS37C, VPS51, VPS52, VRK3, VSNL1, VTI1A, VTI1B, VWA2, WAPL, WASL, WDHD1, WDR12, WDR33, WDR46, WDR82, WFIKKN1, XPNPEP1, XPO5, YIPF1, YIPF3, YWHAQ, YY1, ZBED4, ZBTB7C,
ZBTB9, ZC3H4, ZCCHC2, ZDHHC22, ZDHHC6, ZNF100, ZNF114, ZNF138, ZNF143, ZNF185, ZNF260, ZNF318, ZNF366, ZNF430, ZNF431, ZNF438, ZNF480, ZNF507, ZNF524, ZNF665, ZNF860
